# BRD-A19500257_geldanamycin_SKBR3_3_h_0.37_um

Organism: Homo sapiens
Source: Harmonizome dataset LINCS L1000 CMAP Signatures of Differentially Expressed Genes for Small Molecules
Set type: small molecule perturbation
Association: gene-small molecule associations by differential expression of gene following small molecule perturbation
Measurement: gene expression by L1000 assay

Increased expression (88):
- IER5 (immediate early response 5)
- DLK1 (delta like non-canonical Notch ligand 1)
- CD3D (CD3 delta subunit of T-cell receptor complex)
- MBNL2 (muscleblind like splicing regulator 2)
- DUSP1 (dual specificity phosphatase 1)
- HSPH1 (heat shock protein family H (Hsp110) member 1)
- ADM (adrenomedullin)
- TGM2 (transglutaminase 2)
- HSPD1 (heat shock protein family D (Hsp60) member 1)
- PON2 (paraoxonase 2)
- KLF4 (KLF transcription factor 4)
- BTG3 (BTG anti-proliferation factor 3)
- SLC27A2 (solute carrier family 27 member 2)
- PERP (p53 apoptosis effector related to PMP22)
- SNX10 (sorting nexin 10)
- DCN (decorin)
- FXR1 (FMR1 autosomal homolog 1)
- RPS11 (ribosomal protein S11)
- ATF3 (activating transcription factor 3)
- EDEM1 (ER degradation enhancing alpha-mannosidase like protein 1)
- TIMP3 (TIMP metallopeptidase inhibitor 3)
- GBP2 (guanylate binding protein 2)
- ADGRG6 (adhesion G protein-coupled receptor G6)
- CSTA (cystatin A)
- DNAJA1 (DnaJ heat shock protein family (Hsp40) member A1)
- DNAJB9 (DnaJ heat shock protein family (Hsp40) member B9)
- HOXA11 (homeobox A11)
- PLK2 (polo like kinase 2)
- MICB (MHC class I polypeptide-related sequence B)
- SERPINH1 (serpin family H member 1)
- HOXA10 (homeobox A10)
- SEC62 (SEC62 preprotein translocation factor)
- HSPA6 (heat shock protein family A (Hsp70) member 6)
- PLIN2 (perilipin 2)
- AGR2 (anterior gradient 2, protein disulphide isomerase family member)
- RHOB (ras homolog family member B)
- DNAJB1 (DnaJ heat shock protein family (Hsp40) member B1)
- TSPAN4 (tetraspanin 4)
- DST (dystonin)
- CITED2 (Cbp/p300 interacting transactivator with ED-rich tail 2)
- EAPP (E2F associated phosphoprotein)
- LAMA3 (laminin subunit alpha 3)
- 1060P11.3
- KRT18 (keratin 18)
- LSM5 (LSM5 homolog, U6 small nuclear RNA and mRNA degradation associated)
- SLC19A2 (solute carrier family 19 member 2)
- TCEAL9 (transcription elongation factor A like 9)
- HSP90B1 (heat shock protein 90 beta family member 1)
- HSPB1 (heat shock protein family B (small) member 1)
- PDE4D (phosphodiesterase 4D)
- IRS2 (insulin receptor substrate 2)
- PDGFC (platelet derived growth factor C)
- JMJD6 (jumonji domain containing 6, arginine demethylase and lysine hydroxylase)
- HSPA1A (heat shock protein family A (Hsp70) member 1A)
- HSPE1 (heat shock protein family E (Hsp10) member 1)
- RPS4Y1 (ribosomal protein S4 Y-linked 1)
- MT1M (metallothionein 1M)
- SLC39A8 (solute carrier family 39 member 8)
- CASP7 (caspase 7)
- HSP90AB1 (heat shock protein 90 alpha family class B member 1)
- SIK1 (salt inducible kinase 1)
- CACYBP (calcyclin binding protein)
- HSPA5 (heat shock protein family A (Hsp70) member 5)
- COL15A1 (collagen type XV alpha 1 chain)
- TUBB2A (tubulin beta 2A class IIa)
- STAR (steroidogenic acute regulatory protein)
- BAG3 (BAG cochaperone 3)
- HERPUD1 (homocysteine inducible ER protein with ubiquitin like domain 1)
- TNFAIP3 (TNF alpha induced protein 3)
- DDIT3 (DNA damage inducible transcript 3)
- HSPA8 (heat shock protein family A (Hsp70) member 8)
- DDIT4 (DNA damage inducible transcript 4)
- DNAJB4 (DnaJ heat shock protein family (Hsp40) member B4)
- HSPA13 (heat shock protein family A (Hsp70) member 13)
- LAPTM4B (lysosomal protein transmembrane 4 beta)
- VAMP8 (vesicle associated membrane protein 8)
- TRA2A (transformer 2 alpha homolog)
- HAL (histidine ammonia-lyase)
- PAPSS2 (3'-phosphoadenosine 5'-phosphosulfate synthase 2)
- COL1A2 (collagen type I alpha 2 chain)
- WIF1 (Wnt inhibitory factor 1)
- ABHD4 (abhydrolase domain containing 4, N-acyl phospholipase B)
- C1QA (complement C1q A chain)
- GLUL (glutamate-ammonia ligase)
- HSP90AA1 (heat shock protein 90 alpha family class A member 1)
- RIOK3 (RIO kinase 3)
- DNAJB2 (DnaJ heat shock protein family (Hsp40) member B2)
- PTP4A1 (protein tyrosine phosphatase 4A1)

Decreased expression (97):
- ACTG2 (actin gamma 2, smooth muscle)
- ADRB2 (adrenoceptor beta 2)
- ALDH1A3 (aldehyde dehydrogenase 1 family member A3)
- ALOX5 (arachidonate 5-lipoxygenase)
- ASPN (asporin)
- BEX4 (brain expressed X-linked 4)
- BHLHE41 (basic helix-loop-helix family member e41)
- CA2 (carbonic anhydrase 2)
- CD9 (CD9 molecule)
- CDC25B (cell division cycle 25B)
- CEACAM5 (CEA cell adhesion molecule 5)
- CHI3L1 (chitinase 3 like 1)
- CP (ceruloplasmin)
- CPA3 (carboxypeptidase A3)
- CPB1 (carboxypeptidase B1)
- CRABP1 (cellular retinoic acid binding protein 1)
- CRABP2 (cellular retinoic acid binding protein 2)
- CRIP2 (cysteine rich protein 2)
- CST1 (cystatin SN)
- CX3CL1 (C-X3-C motif chemokine ligand 1)
- CX3CR1 (C-X3-C motif chemokine receptor 1)
- CXCL14 (C-X-C motif chemokine ligand 14)
- DHRS2 (dehydrogenase/reductase 2)
- DPP4 (dipeptidyl peptidase 4)
- EDNRB (endothelin receptor type B)
- EGR3 (early growth response 3)
- FAS (Fas cell surface death receptor)
- FBL (fibrillarin rRNA 2'-O-methyltransferase)
- FOXG1 (forkhead box G1)
- FRZB (frizzled related protein)
- GALNT6 (polypeptide N-acetylgalactosaminyltransferase 6)
- GAS7 (growth arrest specific 7)
- GDF15 (growth differentiation factor 15)
- GRB14 (growth factor receptor bound protein 14)
- GREM1 (gremlin 1, DAN family BMP antagonist)
- GRIA2 (glutamate ionotropic receptor AMPA type subunit 2)
- GUCY1A1 (guanylate cyclase 1 soluble subunit alpha 1)
- GUCY1B1 (guanylate cyclase 1 soluble subunit beta 1)
- HDAC9 (histone deacetylase 9)
- HES1 (hes family bHLH transcription factor 1)
- ID3 (inhibitor of DNA binding 3)
- ID4 (inhibitor of DNA binding 4)
- IER3 (immediate early response 3)
- IGFBP5 (insulin like growth factor binding protein 5)
- IGFBP6 (insulin like growth factor binding protein 6)
- IGHD (immunoglobulin heavy constant delta)
- IGHM (immunoglobulin heavy constant mu)
- IGKC (immunoglobulin kappa constant)
- IGL (immunoglobulin lambda locus)
- IL1R2 (interleukin 1 receptor type 2)
- IMPDH2 (inosine monophosphate dehydrogenase 2)
- INSIG1 (insulin induced gene 1)
- JCHAIN (joining chain of multimeric IgA and IgM)
- KLF10 (KLF transcription factor 10)
- KLK5 (kallikrein related peptidase 5)
- KRT14 (keratin 14)
- LAGE3 (L antigen family member 3)
- LCN2 (lipocalin 2)
- LRRC17 (leucine rich repeat containing 17)
- LTF (lactotransferrin)
- MAN1A1 (mannosidase alpha class 1A member 1)
- MNDA (myeloid cell nuclear differentiation antigen)
- MYLK (myosin light chain kinase)
- NPY1R (neuropeptide Y receptor Y1)
- NREP (neuronal regeneration related protein)
- OLFM4 (olfactomedin 4)
- PBX3 (PBX homeobox 3)
- PCP4 (Purkinje cell protein 4)
- PLAGL1 (PLAG1 like zinc finger 1)
- PLAT (plasminogen activator, tissue type)
- PRKAR2B (protein kinase cAMP-dependent type II regulatory subunit beta)
- PRKCD (protein kinase C delta)
- PTN (pleiotrophin)
- PUF60 (poly(U) binding splicing factor 60)
- RTN1 (reticulon 1)
- S100A9 (S100 calcium binding protein A9)
- SATB1 (SATB homeobox 1)
- SCGB2A2 (secretoglobin family 2A member 2)
- SFRP1 (secreted frizzled related protein 1)
- SH3BGRL (SH3 domain binding glutamate rich protein like)
- SLC4A4 (solute carrier family 4 member 4)
- SNAP25 (synaptosome associated protein 25)
- SORL1 (sortilin related receptor 1)
- SPON1 (spondin 1)
- SPP1 (secreted phosphoprotein 1)
- TACSTD2 (tumor associated calcium signal transducer 2)
- TBX2 (T-box transcription factor 2)
- TCF4 (transcription factor 4)
- TF (transferrin)
- TFPI2 (tissue factor pathway inhibitor 2)
- TIMM9 (translocase of inner mitochondrial membrane 9)
- TKT (transketolase)
- TLR4 (toll like receptor 4)
- TMSB15A (thymosin beta 15A)
- TRIB3 (tribbles pseudokinase 3)
- VTCN1 (V-set domain containing T cell activation inhibitor 1)
- ZFP36L2 (ZFP36 like 2 zinc finger CCCH-type)
